Cobalt(II) Acetylacetonate-100 mg/kg in Corn Oil-Rat-Heart-5d
Rattus norvegicus, Enrichr library DrugMatrix

Set type: genes differentially expressed in rat or human cells and tissues after a compound
Resource: https://ntp.niehs.nih.gov/drugmatrix/

Up-regulated or higher (285):
Abcb10 Abra Abtb2 Acsl1 Adam15 Adamts1 Adora3 Adprhl1 Adprs Agl Alas2 Alox15 Alpk3 Ankmy2 Anp32a Anp32e Aoc3 Arf5 Atf3 Atp1b1 Atp5f1a Atp6v1c1 Atp6v1h Baat Bag3
Bcas2 Bcr Bpgm Brd2 Btg2 Bzw2 C1qc Calm3 Canx Casq2 Cavin1 Cavin3 Cblb Ccdc47 Ccl2 Ccl6 Ccni Cd36 Cd63 Cdkn1a Cebpd Chd4 Cisd1 Ckm Clic2
Clic4 Clp1 Clu Col5a3 Cox14 Cox8b Cpt1b Creg1 Cryab Csrp3 Ctdsp1 Ctsd Cyp4b1 Dab2ip Dennd5a Depp1 Dhrs1 Dkk3 Dnajb6 Dot1l Dpp7 Dram2 Dsp Dus1l Dusp2
Dusp5 Dusp7 Dync1li2 Echs1 Egln1 Egr1 Eif4g2 Eif5 Emc3 Enc1 Fam107a Fbl Fbxo6 Fech Fermt2 Fgf1 Fgl2 Fhl1 Fos Fth1 Fxr2 Gadd45a Gclc Gda Gfpt2
Ghdc Glod5 Glul Gnb1 Golga4 Got2 Gpc1 Gpihbp1 Gpx3 Gsta2 Gstp1 Hadhb Herpud1 Hipk2 HIST1H4B Hmga2 Hmox1 Hprt1 Hspa5 Hspa8 Hspb7 Hspb8 Htra3 Ifrd1 Igfbp3
Immt Itgb1bp2 Ivd Ivns1abp Jam2 Jun Junb Jup Kat2b Kcna2 Kcnk3 Kel Khk Klf9 Lamp1 Lgals3 Lmcd1 Lmod2 LOC120101643 LOC690109 Lrg1 Lrp1 Lrpap1 Ltbp4 Maf1
Mapk8ip1 Mfap5 Mgp Mkrn1 Mmp2 Mpp1 Mrfap1 Mrps5 Myh9 Mypn Nap1l4 Ndrg4 Ndufa5 Ndufb11 Nfe2l1 Nlgn2 Nnt Nploc4 Nptxr Npy Nr0b2 Nudt4 P2rx5 P4hb Pabir1
Palm2akap2 Pcsk6 Pdk1 Pdk4 Pdlim3 Pecam1 Pecr Peli1 Penk Pfdn1 Pgap6 Phlda1 Plat Plcd1 Plec Plekhb2 Pmpca Pnpla2 Pnrc1 Popdc2 Ppp1ca Ppp1cb Ppp1r15a Ppp1r3c Ppp2cb
Prodh1 Prph Psenen Psma1 Psmd12 Psmd3 Psmd4 Pxmp2 Rab11b Ramp2 Rarres2 Rgs5 Rhoa Rhot1 Rin2 Rnf10 Rnf5 Rpl6 Rrad Rrp7a Rtl8a S100a4 S100a9 S100b Sccpdh
Scn7a Sdhb Sec31a Selenop Serf2 Sertad1 Sesn1 Slc25a20 Slc2a4 Slc6a8 Slpi Smim3 Snw1 Snx3 Sorbs1 Sparcl1 Spcs3 Spry1 Spsb1 Srsf11 Srsf5 Srxn1 Stat3 Stmp1 Sult1a1
Dst Sumo3 Tacr1 Tcp11l2 Tfam Tmcc2 Tmed10 Tmem14c Tmem252 Tnfrsf12a Tns1 Tprg1l Trib1 Trim28 Trim63 Trim72 Tsc22d1 Tsc22d3 Tspan3 Tubb4b Txnip Ube2b Ucp2 Ugdh Uso1
Vapb Vegfa Vps51 Vwf Wbp2 Xirp1 Ybx3 Zfand6 Zfp36 Zfp36l1

Down-regulated or lower (315):
Mrpl45, Fbxw5, Psme2, Pgp, Plpp7, Uqcrc2, Ndufa10l1, Rxrg, Inpp5a, Hikeshi, Cd74, Tcf4, Mtus1, Smad5, Gfm1, Dnpep, Mpc1, Lamb1, Cav1, Rps19, Pdia3, Atp5pb, Ctnnal1, Trex1, Cox5a,
Tnfsf12, Mrpl11, Jtb, Habp4, Mrps35, Dmac2, Ppfibp1, Coq7, Ran, Mcrip2, Snrnp27, Arid2, Rps17, Mrps30, Mdh2, Rps20, Tbca, Decr1, Kdelr2, Ehd4, Snrpel1, Mrpl28, Sulf2, Acot13, Prps1,
Rpl12, Col6a1, Polr2f, Atp5f1c, Psma4, Paqr6, Igfbp5, Naxe, Prdx2, Polr2g, Grpel1, Rabl6, Timm21, Mrpl17, Selenof, Ldhb, Fblim1, Ccn2, Selenoh, Trak1, Nedd8, Ndufaf3, Coa5, Lage3, Macrod1,
Nme2, Apln, Pacc1, G0s2, Ndufb5, Pgk1, Acadl, Ak3, Hsbp1, Ibsp, Cycs, Dstn, Tsc22d4, Pafah1b1, Bola1, Timm10, Fads3, Mtarc2, Spink8, Card19, Acadm, Psme1, Ankrd10, Atp5mf, Rpl10a,
Rpsa, Hmgn3, Acaa2, Chpt1, Tfrc, Tcp1, Miga2, Nudt7, Sypl1, Tmem50b, Plaat3, Ndufs2, Idh3g, Eif3h, Ndufb7, Cmbl, Obscn, Sorbs2, Fam162a, Tuba1b, Ndufb8, Atp5po, Lrpprc, Sdhd, Myl3,
Acadvl, Ttc19, Eef1b2, Cacna2d1, Mrpl15, Csrp1, Uqcrh, Atp5mc3, Hdip1, Lum, Mrpl27, Tpd52l1, Raly, Psmc1, Psma5, Tpm1, Mmp14, Chchd3, Bckdhb, Rps8, Cox7a2l, Ap1s2, Ndufa3, Rpl23, Mrpl41,
RGD1561181, Tmem256, Mrpl53, Smyd2, Tnni3, Hspe1, Mtx2, Psmd6, Ptcd3, Churc1, Kgd4, RGD1565157, Psma2, Araf, Ntmt1, Ankrd13c, Spop, Rps3a, Psmb3, Ldb3, RT1-DMb, Rangrf, Hspb6, Rbis, Pkp2,
Slain2, Wdr13, Txn1, Dynll1, Pklr, Cox17, Vegfb, Vdac2, Mrpl18, Tnni3k, Stmn1, Tsen34, Qki, Sh3bgr, Casq1, Anapc11, Luc7l2, Hspa4, Smpd1, Mrps28, Fh, Alas1, Hacd1, Ppa1, Fam111a,
Acy1, Adipor2, Ldaf1, Dhrs7c, Rbpms2, Akr1b1, Klhl41, Sparc, Acta1, Mrps14, Ndufaf8, Pcca, Mcee, Sod2, Mmp15, Usp14, Coq3, Rheb, Acat1, Afg3l2, Rps6, Gclm, Fhl2, Rbbp7, Atp5mc1,
Pgam1, Nrep, Urod, Trim35, Fam98a, Ifit2, Acyp1, Hhatl, Mrpl42, Tle5, Vim, Hnrnpk, Fabp4, Dyrk2, Phb2, Ybx1, Kmt2b, LOC100910973, Bsg, Cxxc5, Cox18, Poglut3, Pcolce, Dusp3, Col4a5,
Fahd2a, Ccdc141, Ppif, Smim7, Fmc1, Amfr, Akt1, Eef2, Ap2m1, Wsb2, Sub1, Marcks, Tceal9, Cops6, Thap4, Snn, Flna, Ehd2, Rps11, Popdc1, Rps15, Usf2, LOC100125365, Tie1, Mybpc3,
Alad, Mrps23, Vdac3, Btbd1, Rack1, Cidea, Galnt2, Sert1, Wdr83os, Ndufv2, Cox7b, Nsa2, Slc25a3, Ldha, Mgat3, Pccb, Ndufb10, Dnajc15, Sdcbp, Dennd2b, Ltap1, Cs, Crym, Bola3, Osbpl9,
Ccng1, Atp5mc2, Rpl39, Nexn, Cr1l, Pdcd6, Rpl32, Crat, Nid2, Rpl10, Tmem126a, Nek7, C1qbp, Ola1, Cdv3l1
